dapsone
Homo sapiens, DSigDB

Evidence: expression signature from Connectivity Map microarrays

Up in PC3 cells (1):
PPP3R1
